Organism: Homo sapiens
Source: Enrichr library Gene Perturbations from GEO
Set type: genes differentially expressed after knockdown, knockout, mutation or overexpression of the named gene
Resource: http://www.ncbi.nlm.nih.gov/geo/

Up-regulated or higher (288):
ACTG1, ACTN1, ACTR3, AKAP12, ALDH1A3, ANXA1, APLP2, ARF4, ARPC2, ART3, ATOX1, ATRAID, BAG3, BCL2A1, BIRC2, BLOC1S5, BNIP3, BNIP3L, BTG1, BUB1B, CALM2, CALU, CARHSP1, CAV1, CCDC90B,
CD55, CD58, CD59, CDCP1, CDH19, CDIPT, CDK2AP1, CEMIP, CEMIP2, CHRDL1, CHST2, CKAP4, CLNS1A, CMTM6, COL4A1, COL4A2, COTL1, COX7C, CPN1, CREB3L2, CREG1, CSPG4, CTNNB1, CTSB, DAD1,
DDIT4, DOCK4, DPM1, DSTN, DUSP14, DUSP6, DYNLT3, EEF1G, EHBP1, EIF4A2, EIF4EBP1, ELK3, EMP1, ENC1, EXT2, EXTL2, FABP5, FAM3C, FAT1, FAU, FIBP, FKBP9, FLRT3, FNDC3B, FSCN1,
FXYD3, FXYD5, G6PC3, GABARAP, GAPDH, GBE1, GNAS, GNG10, GNG11, GNG12, GSTM3, H3P6, H4C3, HDGF, HEG1, HEXB, HJURP, HMGA1, HMGA2, HMGCR, HOXB2, HOXC6, HPCAL1, HPRT1, HSP90B1,
HTRA1, IER3, IFNGR2, IGF2BP3, IGFBP3, IL13RA2, INHBA, INPP5F, ITGA5, ITGB5, ITIH5, ITM2B, ITPRID2, KCNN4, KIFAP3, KPNA2, KRT18, KYNU, LAMB1, LAMC1, LAPTM4A, LEF1, LGALS1, LIF, LINC00623,
LOC100505584, LPL, MAGEA12, MAGEA4, MAGED1, MAPK6, MARCKSL1, MCL1, MEA1, MGAT5, MGP, MIA, MIF, MLLT11, MMADHC, MORF4L1, MORF4L2, MSN, MT1F, MT1G, MT1H, MT1HL1, MT1X, MT2A, MYH10,
MYL6B, NBPF10, NBPF14, NBPF15, NDRG1, NDUFA13, NEK7, NES, NOMO2, NOTCH2, NOTCH2NLA, NPTN, NR4A2, NREP, NRIP3, NT5E, OLFML3, P4HA1, P4HA2, P4HB, PABPC1, PALLD, PAM, PAPSS1, PAPSS2,
PCOLCE, PDIA4, PDIA6, PDLIM4, PFDN2, PFN2, PGAM1, PGK1, PGM1, PHC2, PITPNC1, PLAT, PLAUR, PLOD3, PLS3, PMEPA1, PMP22, PON2, PPT1, PRDX4, PRDX6, PRKAR1A, PRNP, PROCR, PRSS23,
RAB13, RAP1A, RAP1B, RBMS1, RBPJ, RGL1, RHOC, RND3, RPA3, RPL3, RPL34, RPL7A, RPN2, RPS18, RPS26, RPS27L, RPS4X, RRAGA, RSL24D1, RTN4, S100A10, S100A6, SCRG1, SEC61G, SEL1L3,
SERPINA3, SERPINE2, SH2B3, SH3BGRL3, SH3BP5, SHC1, SLC20A1, SLC39A6, SLC5A3, SMAGP, SMURF2, SNRPB2, SNRPD2, SPARC, SPATS2L, SPCS1, SPRY4, SRP14, SRPX, SSR1, SSR2, ST3GAL5, STK32B, STRAP, TAC1,
TAGLN2, TCEA1, TGFA, TGFBI, THBS1, TIMP1, TM4SF1, TMEM123, TMEM158, TMEM59, TMSB10, TNC, TNFRSF12A, TNS3, TOMM6, TOP1, TOP2A, TPI1, TRIOBP, TRMT112, TSC22D1, TSPAN13, TUBA1A, TUBB6, UBB,
UBE2E3, UBL5, UFC1, USP11, UXS1, VIM, VKORC1, VWA5A, WDR26, WWTR1, XYLT1, ZBTB38, ZCCHC24

Down-regulated or lower (312):
TBC1D16, ACADM, SLC25A4, GDF15, KPNB1, NDUFAB1, RBM3, TXNRD1, CISD1, RNF4, GLRX2, CANX, COX4I1, NDUFB4, PSMB4, HSPA9, WDR82, NDUFC1, CYC1, SEC11A, MRPL35, MRPS7, NME1-NME2, TAF9, PPA1,
CTSA, CDC20, IMP4, TBCA, SNRPC, ATP5MG, LRRC47, CD63, CSTB, CIAPIN1, NPM1, ANP32B, DDT, ID3, HSP90AA1, BTBD1, PPP1R14B, GGCT, MTCH2, FTL, IFITM3, NDUFA6, SLC25A6, ATP6V1E1, ID1,
ATP5F1C, LDHB, PARL, AKIRIN1, NDUFAF4, COX5B, KAT2B, UQCRH, CD9, SRSF3, ECM1, PSMA6, PPIF, NIPA2, ATP5MF, TNPO1, SRSF2, COX6B1, FTH1P5, POP4, GPI, CLUH, HSPA5, DDX39A, EIF4A1,
CNP, AP2S1, NBL1, MYL12B, FTH1, MRPS30, EEF1B2, IDH1, CORO1C, ADGRG1, TPT1, IRS2, COX7A2, C1QBP, COX7A2L, CS, DNAJA1, HIGD1A, PSMA1, AURKAIP1, VPS35, POM121C, LGALS3, ALDOA, COXFA4,
RPS3, HIGD2A, MDH1, RPL14, IL24, RDH14, FASTKD1, TGDS, DCT, MRPS18B, STRA13, YWHAB, UBE2S, SLC30A1, MRPL34, MRPS34, HDAC1, HLA-DRB5, SRM, AP1S2, PSMB7, RRAGD, ATP5ME, RPL9, NDUFS2,
MRPL15, AIMP2, GABARAPL2, SNX10, BZW2, LYSET, IMMT, CLPP, TMED10, HNRNPAB, B4GALT5, NDUFV1, VDAC3, GTF3A, MTHFD2, HLA-DRA, GNG5, CCN3, ATP5MJ, TOMM7, RAB5IF, GALE, SLC7A5, PDHA1, MRPL58,
STX3, NIPSNAP2, NDUFA5, HSPD1, C5orf15, CTSL, IER5, TMX2, MRTO4, DAZAP2, LPXN, PSAP, MEAF6, ATP5PF, PLP1, GCLM, DKC1, BOLA2, H2AZ1, TXN2, SERINC5, NUCLEOLIN, ATP1B1, NQO2, NQO1,
TMBIM6, HSPA8, ATP5PO, CAPZA1, RAN, MRPL16, SETP4, ALDH9A1, PFN1, NUP50, RPS8, TIMM17A, H3-3B, UQCR10, SHLD2, SLC43A3, UQCRC1, PHACTR1, PRAME, GOT1, GSTK1, ATP5PB, RPL19, SHTN1, SET,
ADAR, NDUFB1, TRAP1, NDUFA1, AIFM1, TUFM, NUP43, UQCRB, MITF, MYC, VDAC2, TIMM13, UBA52, COQ9, COX5A, DLD, RRS1, ATP5PD, NDUFS3, NAV2, SPHK1, CAPN3, UBAC1, GYPC, NARS1,
NOP56, ENO1, PBK, DDX1, ATP5MC1, LMNB2, MPC1, RAB38, UQCRC2, GOT2, POLR1D, PRDX2, COX6A1, POLR3K, COX8A, IDH3A, ATP5F1B, NGRN, ARL8B, LITAF, QDPR, CYB5R2, CCT5, SDCBP, CNBP,
CMC2, HMGN2, TRMT5, LIMA1, XAGE1B, C11orf58, MTCH1, MXI1, GHITM, COX7B, SUCLG1, COX6C, S100B, NSA2, PEBP1, PIR, TFAM, TIMM10, NDUFA8, VDAC1, SLC67A1, NOP16, SLC25A3, NDUFA3, ARPC5L,
LRPPRC, ADI1, MRPL12, PLSCR1, GLRX5, PSMD4, HSPE1, PHB2, CTSC, HEBP1, GNPDA1, TIMP3, LGALS3BP, UPP1, GOLGA4, PMEL, TIMCC, MTIF2, GPNMB, VBP1, QARS, BAMBI, ATP5MC3, ATP5F1E, CYCS,
UBL3, NME1, TYMS, ATP1A1, EIF3K, SLC25A5, ATP5F1A, UQCRFS1, DCTPP1, SDHA, SNRNP25, ATP6V1A

Gene list: PPARGC1A KD human GSE36879 sample 2869
Study: GSE36879
